LJP006 MCF7 24H-alvocidib-10
Homo sapiens, Enrichr library LINCS L1000 Chem Pert

Set type: genes differentially expressed after treatment with a drug or compound
Resource: https://clue.io/

Up-regulated or higher (119):
TMEM47 ADD3 ZDHHC11 ALDH5A1 NECTIN3 TTC3 HLA-F PSPH AXL SLIT2 PDP1 IFITM3 RUBCNL FGFR3 LDHB CCN1 FHL1 SLC27A2 LRRC17 TFPI2 G0S2 CSTA ID4 NPDC1 ENOSF1
FAM149A LGR4 CRTAP FOLR1 IFI16 MSLN GPNMB HLA-DPB1 NR1D2 ALDH1A3 MSN GAA PDZD2 GBP1 BCHE TPMT CPS1 RGS5 TIMP3 GPX1 PSMB8 FMO2 EGFL6 GPM6A THBS4
FOXF1 DBN1 GPX3 SPARCL1 TYROBP SCNN1A LDB2 SDHAF3 GUK1 CDH6 COL1A2 TPP1 UQCR11 MGLL AMFR EPHX1 HSD11B1 NDRG1 EMP1 IFITM2 SLC3A1 CD81 HLA-B EIF5A SPARC
SOX17 CCND2 IGFBP7 CDH3 CAPG CLEC2B DKK3 ANXA1 MAOA GNG11 NRIP3 STC1 PRKACB TSPAN7 PTGS1 PSMB9 RHOV IGFBP2 TSPAN12 COL3A1 MSX1 SERPING1 OLR1 HLA-C IFITM1
UQCRQ ECM1 H1-2 VIM KCNJ2 AQP1 CD44 HIP1 HLA-G C1S POLR2L SLC39A8 NR2F1 LYN IFRD2 ENPP2 IL6ST PCK1 NMU

Down-regulated or lower (57):
- ATP1B1 (ATPase Na+/K+ transporting subunit beta 1)
- AURKA (aurora kinase A)
- BAMBI (BMP and activin membrane bound inhibitor)
- BASP1 (brain abundant membrane attached signal protein 1)
- CALML5 (calmodulin like 5)
- CDC20 (cell division cycle 20)
- CDKN1B (cyclin dependent kinase inhibitor 1B)
- CEBPB (CCAAT enhancer binding protein beta)
- CSTF1 (cleavage stimulation factor subunit 1)
- CYP1B1 (cytochrome P450 family 1 subfamily B member 1)
- DKK1 (dickkopf Wnt signaling pathway inhibitor 1)
- DLK1 (delta like non-canonical Notch ligand 1)
- GATA3 (GATA binding protein 3)
- GCH1 (GTP cyclohydrolase 1)
- GLOD4 (glyoxalase domain containing 4)
- GREB1 (growth regulating estrogen receptor binding 1)
- H2AX (H2A.X variant histone)
- HSPA1A (heat shock protein family A (Hsp70) member 1A)
- HSPA8 (heat shock protein family A (Hsp70) member 8)
- HSPH1 (heat shock protein family H (Hsp110) member 1)
- JCHAIN (joining chain of multimeric IgA and IgM)
- KLHL21 (kelch like family member 21)
- KRT14 (keratin 14)
- KRT23 (keratin 23)
- LXN (latexin)
- MELK (maternal embryonic leucine zipper kinase)
- MYBL1 (MYB proto-oncogene like 1)
- MYBPC1 (myosin binding protein C1)
- NET1 (neuroepithelial cell transforming 1)
- NFKBIA (NFKB inhibitor alpha)
- PCM1 (pericentriolar material 1)
- PCNA (proliferating cell nuclear antigen)
- PLK1 (polo like kinase 1)
- PSMC6 (proteasome 26S subunit, ATPase 6)
- RAE1 (ribonucleic acid export 1)
- RDX (radixin)
- RRM2 (ribonucleotide reductase regulatory subunit M2)
- SAP30 (Sin3A associated protein 30)
- SLC38A2 (solute carrier family 38 member 2)
- SMAD3 (SMAD family member 3)
- SOX4 (SRY-box transcription factor 4)
- TCF7L2 (transcription factor 7 like 2)
- TES (testin LIM domain protein)
- TFAP2C (transcription factor AP-2 gamma)
- TFF1 (trefoil factor 1)
- TFRC (transferrin receptor)
- TIMM9 (translocase of inner mitochondrial membrane 9)
- TLE1 (TLE family member 1, transcriptional corepressor)
- TMX4 (thioredoxin related transmembrane protein 4)
- TSPYL5 (TSPY like 5)
- TXLNA (taxilin alpha)
- UBE2C (ubiquitin conjugating enzyme E2 C)
- USP22 (ubiquitin specific peptidase 22)
- USP7 (ubiquitin specific peptidase 7)
- XBP1 (X-box binding protein 1)
- ZFP36L2 (ZFP36 like 2 zinc finger CCCH-type)
- ZNF217 (zinc finger protein 217)
